Organism: Homo sapiens
Source: Harmonizome dataset LINCS L1000 CMAP Signatures of Differentially Expressed Genes for Small Molecules
Set type: small molecule perturbation
Association: gene-small molecule associations by differential expression of gene following small molecule perturbation
Measurement: gene expression by L1000 assay

Increased expression (46):
- 1060P11.3
- CAT (catalase)
- CCNA1 (cyclin A1)
- CD36 (CD36 molecule (CD36 blood group))
- CDKN1B (cyclin dependent kinase inhibitor 1B)
- CEACAM5 (CEA cell adhesion molecule 5)
- CHST15 (carbohydrate sulfotransferase 15)
- CSRP1 (cysteine and glycine rich protein 1)
- CSTA (cystatin A)
- ELF3 (E74 like ETS transcription factor 3)
- EPCAM (epithelial cell adhesion molecule)
- F2RL1 (F2R like trypsin receptor 1)
- FCGBP (Fc gamma binding protein)
- H1-2 (H1.2 linker histone, cluster member)
- HBB (hemoglobin subunit beta)
- HYOU1 (hypoxia up-regulated 1)
- IL1B (interleukin 1 beta)
- IL1R2 (interleukin 1 receptor type 2)
- INHBB (inhibin subunit beta B)
- JUN (Jun proto-oncogene, AP-1 transcription factor subunit)
- KCNK1 (potassium two pore domain channel subfamily K member 1)
- KLF4 (KLF transcription factor 4)
- KLK5 (kallikrein related peptidase 5)
- KRT6A (keratin 6A)
- LYZ (lysozyme)
- MPZL2 (myelin protein zero like 2)
- MT1M (metallothionein 1M)
- MYBL2 (MYB proto-oncogene like 2)
- MYC (MYC proto-oncogene, bHLH transcription factor)
- PDGFRA (platelet derived growth factor receptor alpha)
- PDLIM3 (PDZ and LIM domain 3)
- PDZRN3 (PDZ domain containing ring finger 3)
- PLIN2 (perilipin 2)
- PRKCD (protein kinase C delta)
- RRP12 (ribosomal RNA processing 12 homolog)
- S100A7 (S100 calcium binding protein A7)
- S100A8 (S100 calcium binding protein A8)
- S100A9 (S100 calcium binding protein A9)
- SELENBP1 (selenium binding protein 1)
- SERPINB1 (serpin family B member 1)
- SOX11 (SRY-box transcription factor 11)
- ST14 (ST14 transmembrane serine protease matriptase)
- TIMM17B (translocase of inner mitochondrial membrane 17B)
- TNFRSF21 (TNF receptor superfamily member 21)
- TUBB2A (tubulin beta 2A class IIa)
- ZFP36L2 (ZFP36 like 2 zinc finger CCCH-type)

Decreased expression (20):
- ALCAM (activated leukocyte cell adhesion molecule)
- PDGFC (platelet derived growth factor C)
- ZMAT3 (zinc finger matrin-type 3)
- DHRS2 (dehydrogenase/reductase 2)
- SERPINE1 (serpin family E member 1)
- MEGF9 (multiple EGF like domains 9)
- CCN1 (cellular communication network factor 1)
- OSBPL1A (oxysterol binding protein like 1A)
- CACNA1A (calcium voltage-gated channel subunit alpha1 A)
- SLC27A2 (solute carrier family 27 member 2)
- SLC39A6 (solute carrier family 39 member 6)
- CCN2 (cellular communication network factor 2)
- MMP1 (matrix metallopeptidase 1)
- LIPA (lipase A, lysosomal acid type)
- DDAH1 (dimethylarginine dimethylaminohydrolase 1)
- NPR3 (natriuretic peptide receptor 3)
- LOX (lysyl oxidase)
- IGFBP7 (insulin like growth factor binding protein 7)
- MDFIC (MyoD family inhibitor domain containing)
- CD59 (CD59 molecule (CD59 blood group))

Set: BRD-A15415227_GW 1929_PC3_24.0_h_10.0_um
